Adenosine_SNU-1
Homo sapiens, Harmonizome dataset Tahoe Therapeutics Tahoe 100M Perturbation Atlas

Adenosine perturbation in SNU-1 cell line (Tahoe Therapeutics)

Set type: drug perturbation
Association: gene-drug perturbation associations by differential expression of gene following drug perturbation
Measurement: gene expression by RNA-seq

Increased expression (100):
- EEF1A1 (eukaryotic translation elongation factor 1 alpha 1)
- EEF2 (eukaryotic translation elongation factor 2)
- HSPA8 (heat shock protein family A (Hsp70) member 8)
- HSP90AB1 (heat shock protein 90 alpha family class B member 1)
- TMSB4X (thymosin beta 4 X-linked)
- ENO1 (enolase 1)
- CITED2 (Cbp/p300 interacting transactivator with ED-rich tail 2)
- RPL3 (ribosomal protein L3)
- MKI67 (marker of proliferation Ki-67)
- BNIP3 (BCL2 interacting protein 3)
- EZR (ezrin)
- BNIP3L (BCL2 interacting protein 3 like)
- MATR3 (matrin 3)
- HSP90AA1 (heat shock protein 90 alpha family class A member 1)
- PPP1R15A (protein phosphatase 1 regulatory subunit 15A)
- LDHA (lactate dehydrogenase A)
- SET (SET nuclear proto-oncogene)
- EIF3A (eukaryotic translation initiation factor 3 subunit A)
- PGK1 (phosphoglycerate kinase 1)
- GLI2 (GLI family zinc finger 2)
- RPS18 (ribosomal protein S18)
- LOXL3 (lysyl oxidase like 3)
- ITGB1 (integrin subunit beta 1)
- EIF4B (eukaryotic translation initiation factor 4B)
- GSE1 (Gse1 coiled-coil protein)
- APP (amyloid beta precursor protein)
- AMOTL2 (angiomotin like 2)
- PKM (pyruvate kinase M1/2)
- GOLGA4 (golgin A4)
- STAT1 (signal transducer and activator of transcription 1)
- TGFBR3 (transforming growth factor beta receptor 3)
- ANXA1 (annexin A1)
- FAT1 (FAT atypical cadherin 1)
- HNRNPA1 (heterogeneous nuclear ribonucleoprotein A1)
- PPP3CA (protein phosphatase 3 catalytic subunit alpha)
- PLK2 (polo like kinase 2)
- HNRNPU (heterogeneous nuclear ribonucleoprotein U)
- MYO5C (myosin VC)
- TRERF1 (transcriptional regulating factor 1)
- MACF1 (microtubule actin crosslinking factor 1)
- PNN (pinin, desmosome associated protein)
- DYNC1H1 (dynein cytoplasmic 1 heavy chain 1)
- CSF1 (colony stimulating factor 1)
- PYGB (glycogen phosphorylase B)
- CENPF (centromere protein F)
- SPATS2L (spermatogenesis associated serine rich 2 like)
- PHF3 (PHD finger protein 3)
- VEGFA (vascular endothelial growth factor A)
- ECT2 (epithelial cell transforming 2)
- ZEB1 (zinc finger E-box binding homeobox 1)
- HELZ (helicase with zinc finger)
- CSNK1A1 (casein kinase 1 alpha 1)
- RAD51B (RAD51 paralog B)
- IQGAP1 (IQ motif containing GTPase activating protein 1)
- CKAP5 (cytoskeleton associated protein 5)
- SYNCRIP (synaptotagmin binding cytoplasmic RNA interacting protein)
- KIF5B (kinesin family member 5B)
- TJP1 (tight junction protein 1)
- RPS2 (ribosomal protein S2)
- SERPINB1 (serpin family B member 1)
- EIF4H (eukaryotic translation initiation factor 4H)
- CEP250 (centrosomal protein 250)
- NBAS (NBAS subunit of NRZ tethering complex)
- LUC7L3 (LUC7 like 3 pre-mRNA splicing factor)
- NAMPT (nicotinamide phosphoribosyltransferase)
- HADHA (hydroxyacyl-CoA dehydrogenase trifunctional multienzyme complex subunit alpha)
- RAD21 (RAD21 cohesin complex component)
- YWHAE (tyrosine 3-monooxygenase/tryptophan 5-monooxygenase activation protein epsilon)
- SF3B1 (splicing factor 3b subunit 1)
- CALM2 (calmodulin 2)
- TAC4 (tachykinin precursor 4)
- MACROD2 (mono-ADP ribosylhydrolase 2)
- PLXNA1 (plexin A1)
- DST (dystonin)
- HNRNPUL1 (heterogeneous nuclear ribonucleoprotein U like 1)
- QKI (QKI, KH domain containing RNA binding)
- SDK1 (sidekick cell adhesion molecule 1)
- TPM4 (tropomyosin 4)
- CSDE1 (cold shock domain containing E1)
- ZNF292 (zinc finger protein 292)
- OGA (O-GlcNAcase)
- NFAT5 (nuclear factor of activated T cells 5)
- EIF4G2 (eukaryotic translation initiation factor 4 gamma 2)
- MYH9 (myosin heavy chain 9)
- NCOR1 (nuclear receptor corepressor 1)
- PRELID2 (PRELI domain containing 2)
- ERC1 (ELKS/RAB6-interacting/CAST family member 1)
- PTPN11 (protein tyrosine phosphatase non-receptor type 11)
- RNF145 (ring finger protein 145)
- TOP2B (DNA topoisomerase II beta)
- PRPF8 (pre-mRNA processing factor 8)
- SRRM2 (serine/arginine repetitive matrix 2)
- KMT2C (lysine methyltransferase 2C)
- MSI2 (musashi RNA binding protein 2)
- TUBB4B (tubulin beta 4B class IVb)
- ADAM10 (ADAM metallopeptidase domain 10)
- HDLBP (high density lipoprotein binding protein)
- BRD4 (bromodomain containing 4)
- ARID1A (AT-rich interaction domain 1A)
- P4HA1 (prolyl 4-hydroxylase subunit alpha 1)

Decreased expression (100):
- GAPDH (glyceraldehyde-3-phosphate dehydrogenase)
- RPL35A (ribosomal protein L35a)
- B3GALT1 (beta-1,3-galactosyltransferase 1)
- RBMS3 (RNA binding motif single stranded interacting protein 3)
- CPED1 (cadherin like and PC-esterase domain containing 1)
- TPT1 (tumor protein, translationally-controlled 1)
- PDE4B (phosphodiesterase 4B)
- S100A6 (S100 calcium binding protein A6)
- PTMA (prothymosin alpha)
- ARL4C (ARF like GTPase 4C)
- FOXP1 (forkhead box P1)
- PDE4D (phosphodiesterase 4D)
- RPS23 (ribosomal protein S23)
- HSPA5 (heat shock protein family A (Hsp70) member 5)
- RPS8 (ribosomal protein S8)
- RPS25 (ribosomal protein S25)
- RPLP1 (ribosomal protein lateral stalk subunit P1)
- CCND1 (cyclin D1)
- RPS19 (ribosomal protein S19)
- RPL19 (ribosomal protein L19)
- RPS6 (ribosomal protein S6)
- RPLP2 (ribosomal protein lateral stalk subunit P2)
- EIF1 (eukaryotic translation initiation factor 1)
- ACTG1 (actin gamma 1)
- RPS16 (ribosomal protein S16)
- RPS24 (ribosomal protein S24)
- RPS13 (ribosomal protein S13)
- SSBP2 (single stranded DNA binding protein 2)
- RPL9 (ribosomal protein L9)
- MYL12B (myosin light chain 12B)
- RPL27A (ribosomal protein L27a)
- RPL34 (ribosomal protein L34)
- GARS1 (glycyl-tRNA synthetase 1)
- RPL36A (ribosomal protein L36a)
- RPS15 (ribosomal protein S15)
- ZFAND3 (zinc finger AN1-type containing 3)
- RPL12 (ribosomal protein L12)
- BMP10 (bone morphogenetic protein 10)
- RPL37 (ribosomal protein L37)
- GNAS (GNAS complex locus)
- NBEA (neurobeachin)
- CRPPA (CDP-L-ribitol pyrophosphorylase A)
- S100A9 (S100 calcium binding protein A9)
- RPL32 (ribosomal protein L32)
- RPL37A (ribosomal protein L37a)
- VDAC1 (voltage dependent anion channel 1)
- TMSB10 (thymosin beta 10)
- RPS29 (ribosomal protein S29)
- USP34 (ubiquitin specific peptidase 34)
- AHNAK (AHNAK nucleoprotein)
- GNB1 (G protein subunit beta 1)
- EIF2S2 (eukaryotic translation initiation factor 2 subunit beta)
- TEAD1 (TEA domain transcription factor 1)
- DSCAM (DS cell adhesion molecule)
- ASNS (asparagine synthetase (glutamine-hydrolyzing))
- RPL10A (ribosomal protein L10a)
- SLC1A3 (solute carrier family 1 member 3)
- DLG1 (discs large MAGUK scaffold protein 1)
- INPP4B (inositol polyphosphate-4-phosphatase type II B)
- RPL31 (ribosomal protein L31)
- SLC38A2 (solute carrier family 38 member 2)
- RPL7A (ribosomal protein L7a)
- RPL8 (ribosomal protein L8)
- RPS11 (ribosomal protein S11)
- JMJD1C (jumonji domain containing 1C)
- S100A4 (S100 calcium binding protein A4)
- RPL28 (ribosomal protein L28)
- EML4 (EMAP like 4)
- RPL30 (ribosomal protein L30)
- RPL11 (ribosomal protein L11)
- EIF5B (eukaryotic translation initiation factor 5B)
- ALDH1A2 (aldehyde dehydrogenase 1 family member A2)
- MLIP (muscular LMNA interacting protein)
- RTN4 (reticulon 4)
- BIRC6 (baculoviral IAP repeat containing 6)
- IFI16 (interferon gamma inducible protein 16)
- EFNA5 (ephrin A5)
- NFE2L2 (NFE2 like bZIP transcription factor 2)
- ANKHD1 (ankyrin repeat and KH domain containing 1)
- RPS27A (ribosomal protein S27a)
- IARS1 (isoleucyl-tRNA synthetase 1)
- RPL13A (ribosomal protein L13a)
- ENOX1 (ecto-NOX disulfide-thiol exchanger 1)
- PNISR (PNN interacting serine and arginine rich protein)
- S100A10 (S100 calcium binding protein A10)
- TAS2R14 (taste 2 receptor member 14)
- UBE2K (ubiquitin conjugating enzyme E2 K)
- UBA52 (ubiquitin A-52 residue ribosomal protein fusion product 1)
- MTHFD1L (methylenetetrahydrofolate dehydrogenase (NADP+ dependent) 1 like)
- DPYD (dihydropyrimidine dehydrogenase)
- SLC7A1 (solute carrier family 7 member 1)
- GCNT1 (glucosaminyl (N-acetyl) transferase 1)
- RPL17-C18orf32 (RPL17-C18orf32 readthrough)
- FNDC3B (fibronectin type III domain containing 3B)
- ARID2 (AT-rich interaction domain 2)
- ZMYND8 (zinc finger MYND-type containing 8)
- INTS6 (integrator complex subunit 6)
- EXT1 (exostosin glycosyltransferase 1)
- ATP1B3 (ATPase Na+/K+ transporting subunit beta 3)
- SLC7A11 (solute carrier family 7 member 11)
